Organism: Homo sapiens
Source: Enrichr library LINCS L1000 Chem Pert
Set type: genes differentially expressed after treatment with a drug or compound
Resource: https://clue.io/

Up-regulated or higher (12):
- ATF1 (activating transcription factor 1)
- NPM3 (nucleophosmin/nucleoplasmin 3)
- EDEM2 (ER degradation enhancing alpha-mannosidase like protein 2)
- IQCH (IQ motif containing H)
- NPM1 (nucleophosmin 1)
- ITGB5 (integrin subunit beta 5)
- HNRNPH3 (heterogeneous nuclear ribonucleoprotein H3)
- DCAF11 (DDB1 and CUL4 associated factor 11)
- NRG1 (neuregulin 1)
- NOTCH2 (notch receptor 2)
- ETF1 (eukaryotic translation termination factor 1)
- NOS2 (nitric oxide synthase 2)

Down-regulated or lower (13):
- HACD3 (3-hydroxyacyl-CoA dehydratase 3)
- CDK10 (cyclin dependent kinase 10)
- PHGDH (phosphoglycerate dehydrogenase)
- GPRASP3 (G protein-coupled receptor associated sorting protein family member 3)
- PSMG1 (proteasome assembly chaperone 1)
- FTSJ1 (FtsJ RNA 2'-O-methyltransferase 1)
- CD58 (CD58 molecule)
- SLC5A6 (solute carrier family 5 member 6)
- MEIS3P1 (Meis homeobox 3 pseudogene 1)
- ECEL1 (endothelin converting enzyme like 1)
- DENR (density regulated re-initiation and release factor)
- CAPN6 (calpain 6)
- MTMR7 (myotubularin related protein 7)

Gene set: CPC002 PC3 24H-sto-609 acetate-10.0
